Set: LJP006 BT20 24H-dasatinib-0.12
Species: Homo sapiens
Database: Enrichr library LINCS L1000 Chem Pert
Set type: genes differentially expressed after treatment with a drug or compound
Resource: https://clue.io/

Up-regulated or higher (76):
EDNRB PEG3 TSPAN8 AGL ARG1 LEPR SEL1L3 ALDH1A1 COL3A1 PCOLCE2 MFAP3L HES1 IL1R2 ENPP2 DCUN1D4 EPHX1 NHERF1 SCGB1D2 SELENOP S100A12 ADD3 RPL37A CA12 CASP2 VAV3
CXCL12 AREG CD36 ANXA1 TNFSF10 QPRT MEGF9 IFITM1 IDE SH3BGRL LCN2 HBB CRIP1 GPX2 RBM47 MYB CES1 CSGALNACT1 S100A8 PDE4B KRT23 AKR1B10 TMX4 CARMIL1 ABCC5
SPDEF FOLR1 TENT5A UGDH UBQLN2 KLK10 HCAR3 PLAAT4 SCGB2A2 MAN2A1 GLCE AQP3 ATP6V0E1 TPD52L1 LYRM1 ABHD6 KLK11 SH3YL1 ACSL1 CFD TSC22D3 BBX MAPT COL1A2 FZD7
PIP

Down-regulated or lower (55):
AEBP1 ANXA3 ASAP2 BACE2 CAMK2N1 CAVIN1 CAVIN3 CCN1 CCN2 CD52 CD55 CNDP2 COL4A2 DLC1 DUSP14 EFEMP1 EFNB2 ENO1 FAP FOSL1 GADD45A HLA-DQA1 HPRT1 IFRD2 IGHM
IGLV3-19 IRF8 JUN LOXL2 MICAL2 MYO1B NEBL PALLD PAWR PEA15 PHLDA2 PXDN RPL10 SAMD4A SERPINB5 SFN SFTPA2 SFTPB SPRED2 SPRY2 SULF1 TAGLN TGFB1I1 TGFBI TM4SF1
TNC TPM1 TPM4 TRBC1 TUBB6
